Organism: Homo sapiens
Source: Harmonizome dataset Tahoe Therapeutics Tahoe 100M Perturbation Atlas
Set type: drug perturbation
Association: gene-drug perturbation associations by differential expression of gene following drug perturbation
Measurement: gene expression by RNA-seq

Increased expression (100):
- FGFR2 (fibroblast growth factor receptor 2)
- PLEC (plectin)
- MYH9 (myosin heavy chain 9)
- CTNNB1 (catenin beta 1)
- VEGFA (vascular endothelial growth factor A)
- KRT8 (keratin 8)
- ATXN1 (ataxin 1)
- CEMIP (cell migration inducing hyaluronidase 1)
- HYOU1 (hypoxia up-regulated 1)
- KLHL29 (kelch like family member 29)
- KRT18 (keratin 18)
- FNDC3B (fibronectin type III domain containing 3B)
- MBNL2 (muscleblind like splicing regulator 2)
- FLNB (filamin B)
- HUWE1 (HECT, UBA and WWE domain containing E3 ubiquitin protein ligase 1)
- FAT1 (FAT atypical cadherin 1)
- ZFAND3 (zinc finger AN1-type containing 3)
- CADPS2 (calcium dependent secretion activator 2)
- ANLN (anillin, actin binding protein)
- PTPRN2 (protein tyrosine phosphatase receptor type N2)
- SMAD3 (SMAD family member 3)
- SPTBN1 (spectrin beta, non-erythrocytic 1)
- DDX6 (DEAD-box helicase 6)
- SHB (SH2 domain containing adaptor protein B)
- GPRC5A (G protein-coupled receptor class C group 5 member A)
- NONO (non-POU domain containing octamer binding)
- EXT1 (exostosin glycosyltransferase 1)
- SEL1L (SEL1L adaptor subunit of SYVN1 ubiquitin ligase)
- NDRG1 (N-myc downstream regulated 1)
- EEF1A1 (eukaryotic translation elongation factor 1 alpha 1)
- DSPP (dentin sialophosphoprotein)
- COPG1 (coat protein complex I subunit gamma 1)
- KMT2C (lysine methyltransferase 2C)
- FLNA (filamin A)
- KIF16B (kinesin family member 16B)
- MPRIP (myosin phosphatase Rho interacting protein)
- AGAP1 (ArfGAP with GTPase domain, ankyrin repeat and PH domain 1)
- EXOC4 (exocyst complex component 4)
- APLP2 (amyloid beta precursor like protein 2)
- MACF1 (microtubule actin crosslinking factor 1)
- LPP (LIM domain containing preferred translocation partner in lipoma)
- CTNND1 (catenin delta 1)
- EEF2 (eukaryotic translation elongation factor 2)
- ASAP2 (ArfGAP with SH3 domain, ankyrin repeat and PH domain 2)
- BCL2L1 (BCL2 like 1)
- RABGEF1 (RAB guanine nucleotide exchange factor 1)
- SLC2A1 (solute carrier family 2 member 1)
- CLTC (clathrin heavy chain)
- INTS6 (integrator complex subunit 6)
- NCOR2 (nuclear receptor corepressor 2)
- PMM2 (phosphomannomutase 2)
- UMAD1 (UBAP1-MVB12-associated (UMA) domain containing 1)
- SPTAN1 (spectrin alpha, non-erythrocytic 1)
- NFE2L1 (NFE2 like bZIP transcription factor 1)
- AKAP9 (A-kinase anchoring protein 9)
- GRB10 (growth factor receptor bound protein 10)
- LOC112694756 (uncharaterized LOC112694756)
- PRELID2 (PRELI domain containing 2)
- SEPTIN9 (septin 9)
- HERPUD1 (homocysteine inducible ER protein with ubiquitin like domain 1)
- CYP3A5 (cytochrome P450 family 3 subfamily A member 5)
- GCLC (glutamate-cysteine ligase catalytic subunit)
- PGM3 (phosphoglucomutase 3)
- SRRM2 (serine/arginine repetitive matrix 2)
- NUMA1 (nuclear mitotic apparatus protein 1)
- GOLGA4 (golgin A4)
- TBC1D22A (TBC1 domain family member 22A)
- ZNF292 (zinc finger protein 292)
- LMO7 (LIM domain 7)
- MYOF (myoferlin)
- GIGYF2 (GRB10 interacting GYF protein 2)
- ANXA11 (annexin A11)
- RNASE12 (ribonuclease A family member 12 (inactive))
- EIF4B (eukaryotic translation initiation factor 4B)
- PRDM16 (PR/SET domain 16)
- YEATS2 (YEATS domain containing 2)
- DNAJC3 (DnaJ heat shock protein family (Hsp40) member C3)
- USP9X (ubiquitin specific peptidase 9 X-linked)
- TRIM2 (tripartite motif containing 2)
- GOLGB1 (golgin B1)
- COG6 (component of oligomeric golgi complex 6)
- RAD51B (RAD51 paralog B)
- ANKRD11 (ankyrin repeat domain 11)
- ESRP1 (epithelial splicing regulatory protein 1)
- MED15 (mediator complex subunit 15)
- SEC24D (SEC24 homolog D, COPII component)
- ARHGEF12 (Rho guanine nucleotide exchange factor 12)
- ARHGAP32 (Rho GTPase activating protein 32)
- HSPA8 (heat shock protein family A (Hsp70) member 8)
- TMED2 (transmembrane p24 trafficking protein 2)
- SEC61A1 (SEC61 translocon subunit alpha 1)
- KDM4C (lysine demethylase 4C)
- DSCAM (DS cell adhesion molecule)
- FNIP1 (folliculin interacting protein 1)
- MYO18A (myosin XVIIIA)
- MYO5B (myosin VB)
- HELZ (helicase with zinc finger)
- DOCK5 (dedicator of cytokinesis 5)
- AKAP13 (A-kinase anchoring protein 13)
- SND1 (staphylococcal nuclease and tudor domain containing 1)

Decreased expression (100):
TPT1, PTMA, TMSB10, HSP90AA1, NPSR1, GAPDH, CEACAM6, RPS6, ATP1B1, S100A6, HSPA5, SCD, RPL35A, POTEF, B2M, ATF5, CEACAM5, EPCAM, AGR2, TMEM123, IFI6, HLA-A, S100A10, LCN2, RPS25,
FTL, TMC5, RPLP1, IFI27, RPS24, DEK, S100A11, HSPD1, YWHAB, LOC102724023, RPL34, HMGB1, KPNB1, SLC38A1, ACACA, RPL36A, IFITM1, RPS16, TPM4, CDK6, S100A9, CBX3, TM4SF1, IFITM3, PGK1,
SLC6A14, RPL23, S100P, RPL39, HLA-E, CHCHD2, IER3, TUBA1B, PARP14, SOX4, ENO1, PERP, DSTN, CCND1, LLGL2, RPS19, MYL12B, RPL12, PSMA7, ERO1A, EIF2AK2, PRSS3, SP100, RPS21, STAT1,
ROCK2, DSG2, INSIG1, CD2AP, KLK10, WDR45B, AGR3, RPL19, CLDN7, RPS27A, CALM1, YWHAZ, AREG, RPS14, RPS8, GPX2, RPL26, XAF1, THOC2, VDAC1, RPS29, ATP5F1B, RPL9, RBM25, ACSL4

Set: Ferulic acid_KATO III
Ferulic acid perturbation in KATO III cell line (Tahoe Therapeutics)
